# LJP006 MCF7 24H-AT-7519-0.12

Organism: Homo sapiens
Source: Enrichr library LINCS L1000 Chem Pert
Set type: genes differentially expressed after treatment with a drug or compound
Resource: https://clue.io/

Up-regulated or higher (79):
PCGF2 CAP1 BTG3 HOPX BNIP3L IGFBP7 GRB7 RNF24 WIPF2 CDH3 UFM1 ETS2 AKAP8L CXCL8 IFNGR1 IER5 PEA15 RNF11 ARPP19 S100A7 FKBP1A C1orf115 GADD45A HMOX1 CHERP
TNFAIP2 GUCY1A1 LTA4H ACAA1 FOXJ3 L1CAM FASTKD5 ACKR3 NDRG1 IRF8 KDM3A YTHDF1 CXCL6 PTPRO VGLL4 MT1E KLF10 TMEM45A INSM1 RLF HSPA6 USP3 STX1A FJX1 TNFRSF10B
PLXNB2 LIMCH1 MMP7 MEF2A CD59 SHC1 PRNP SNN TDG TOP1 TNC LAMC2 RASSF2 XPO7 CDKN1A CYFIP2 CSGALNACT1 COASY MT1F BBX CHST15 DCP1A LYN TFPI LCP1
CDC42BPA ITGB6 NPTX2 MAP2K1

Down-regulated or lower (148):
ITPR2 DDX17 CAPN1 SKIC2 ISG15 OSBPL8 RAB15 CALR UCP2 GZMA SERPINA1 MB FKBP11 RAB31 CNPY2 MRPL40 ACTA1 MAN1A1 DCN AKAP12 GSTZ1 IGL SLC25A11 COMMD4 TTN
FGFR2 IMPA2 TECR SLN SLC25A4 FKBP3 CAPN3 TPD52L1 CYP2B7P ADI1 GPX2 CEACAM1 TRH AGT TP53I3 IGHD COL5A2 SULF1 GSTT1 AMIGO2 STAT1 TRAPPC2L PTGS2 EBP FN1
IL1RAP SLC7A5 AGR2 TIMM8B PGD FYB1 CD38 ANXA2 SMC4 CDK4 COX5B COL6A3 COA3 CADM1 CDC45 LGALS3 ASF1A CLIC3 DEPTOR JCHAIN LXN PAFAH1B3 TSPYL5 SLC37A4 HP
MTUS1 PHLDA1 MRPS16 C3 GAGE3 FXYD3 LSM5 RER1 C11orf71 DNPH1 MYB C11ORF48 NIBAN1 RPA3 PCM1 HPGD KLK11 GTF2H5 MPDU1 TCTA CST7 COMMD3 LAPTM4B SERPINE1 DLC1
ORMDL2 MCOLN1 MAF KANK1 NAT1 NNMT FABP4 MSRB2 ITM2A GALE MYL6B CHMP4A THBS2 COL1A2 TFF3 CCNA2 ATF5 PYCARD APOC1 MRPL12 CA12 AGA NDUFB2 CYBA THTPA
GTPBP8 DMAC2L TAX1BP3 IGKV1-5 RAMP3 TMEM14A S100P GALNT12 TST LRRC17 PSMB5 RMDN1 TRIP13 COX11 SLC26A2 SPP1 CD69 NEB FUS AMDHD2 HOXC10 POLD4 POSTN
